Gene list: CPC006 H1299 6H-mln2238-10.0
Species: Homo sapiens
Database: Enrichr library LINCS L1000 Chem Pert
Set type: genes differentially expressed after treatment with a drug or compound
Resource: https://clue.io/

Up-regulated or higher (89):
AAK1, ADCY2, ADGRE5, ADH5, ADSS2, AK2, ALG8, AMT, AMZ2, BSPRY, C6orf47, CAPN11, CCL25, CDH3, CDHR1, CENPC, CHD5, CNOT6, CPED1, CRIPT, CRYGC, CTDP1, CTRB2, DICER1, DNTTIP2,
DVL1, EAF2, EIF4B, ELAC2, EP300, EPOR, ERBIN, ERLIN1, FNBP1, GAPDH, GRID2, GYG2, HAX1, HBB, HDGFL3, HOMER2, HSP90B1, HSPH1, IER3IP1, IL6ST, IQCH, ITGA2B, ITGB5, ITGB6, JUN,
KLHL21, KNL1, LPCAT4, MCOLN1, MELK, MNAT1, MPC2, NOP16, NR0B2, NREP, PHGDH, PKLR, PKP3, PLSCR2, PLXDC1, PLXNA1, POU3F2, PPAN, PPID, PRNP, PTK2B, PTMA, PTPN13, RITA1, SLC27A3,
SLC29A1, SLC30A10, SMG7-AS1, SOX11, ST18, SYNGR3, TBPL1, TFPI, TMCO1, VIPAS39, VWA7, XPNPEP1, ZFAND5, ZNF586

Down-regulated or lower (82):
- RAC2 (Rac family small GTPase 2)
- LBP (lipopolysaccharide binding protein)
- CHKA (choline kinase alpha)
- CTRL (chymotrypsin like)
- MTERF3 (mitochondrial transcription termination factor 3)
- FH (fumarate hydratase)
- GATA3 (GATA binding protein 3)
- ALX3 (ALX homeobox 3)
- BCLAF1 (BCL2 associated transcription factor 1)
- CD33 (CD33 molecule)
- HSPA8 (heat shock protein family A (Hsp70) member 8)
- WHRN (whirlin)
- PSMG1 (proteasome assembly chaperone 1)
- ATP5MG (ATP synthase membrane subunit g)
- LINC01565 (long independently transcribed non-coding RNA 1565)
- ATP5PD (ATP synthase peripheral stalk subunit d)
- ADO (2-aminoethanethiol dioxygenase)
- ALDOA (aldolase, fructose-bisphosphate A)
- FAM184A (family with sequence similarity 184 member A)
- NPM1 (nucleophosmin 1)
- H2BC8 (H2B clustered histone 8)
- ELF4 (E74 like ETS transcription factor 4)
- BABAM2 (BRISC and BRCA1 A complex member 2)
- CACNB1 (calcium voltage-gated channel auxiliary subunit beta 1)
- SKIC2 (SKI2 subunit of superkiller complex)
- GPRASP3 (G protein-coupled receptor associated sorting protein family member 3)
- COPB2 (coat protein complex I subunit beta 2)
- ARHGAP25 (Rho GTPase activating protein 25)
- ITFG2 (integrin alpha FG-GAP repeat containing 2)
- STX1A (syntaxin 1A)
- CCR9 (C-C motif chemokine receptor 9)
- DNAH3 (dynein axonemal heavy chain 3)
- CAB39 (calcium binding protein 39)
- XPO7 (exportin 7)
- EMP1 (epithelial membrane protein 1)
- CCL5 (C-C motif chemokine ligand 5)
- CD68 (CD68 molecule)
- MYDGF (myeloid derived growth factor)
- ACO2 (aconitase 2)
- CLEC1B (C-type lectin domain family 1 member B)
- CDK10 (cyclin dependent kinase 10)
- PRY (PTPN13 like Y-linked)
- AIMP2 (aminoacyl tRNA synthetase complex interacting multifunctional protein 2)
- ACSBG1 (acyl-CoA synthetase bubblegum family member 1)
- HDAC6 (histone deacetylase 6)
- CTAG2 (cancer/testis antigen 2)
- HLA-DMA (major histocompatibility complex, class II, DM alpha)
- DENR (density regulated re-initiation and release factor)
- CA4 (carbonic anhydrase 4)
- H2BC5 (H2B clustered histone 5)
- CUL4B (cullin 4B)
- GATA4 (GATA binding protein 4)
- ALG12 (ALG12 alpha-1,6-mannosyltransferase)
- DCAF6 (DDB1 and CUL4 associated factor 6)
- FAM135A (family with sequence similarity 135 member A)
- ASAP3 (ArfGAP with SH3 domain, ankyrin repeat and PH domain 3)
- ZNF821 (zinc finger protein 821)
- PRPF18 (pre-mRNA processing factor 18)
- CDC40 (cell division cycle 40)
- CIB2 (calcium and integrin binding family member 2)
- CDKN1C (cyclin dependent kinase inhibitor 1C)
- DPM3 (dolichyl-phosphate mannosyltransferase subunit 3, regulatory)
- MSH6 (mutS homolog 6)
- CALHM2 (calcium homeostasis modulator family member 2)
- CGREF1 (cell growth regulator with EF-hand domain 1)
- ERG (ETS transcription factor ERG)
- NPR2 (natriuretic peptide receptor 2)
- EHMT1 (euchromatic histone lysine methyltransferase 1)
- DAXX (death domain associated protein)
- HLA-DRA (major histocompatibility complex, class II, DR alpha)
- RSU1 (Ras suppressor protein 1)
- CPSF7 (cleavage and polyadenylation specific factor 7)
- DLX2 (distal-less homeobox 2)
- ECEL1 (endothelin converting enzyme like 1)
- CDX1 (caudal type homeobox 1)
- RABEPK (Rab9 effector protein with kelch motifs)
- EFNA4 (ephrin A4)
- KAT7 (lysine acetyltransferase 7)
- CRYZ (crystallin zeta)
- CFAP410 (cilia and flagella associated protein 410)
- OXSM (3-oxoacyl-ACP synthase, mitochondrial)
- EGFR (epidermal growth factor receptor)
